Organism: Mus musculus
Source: BioGRID ORCS
Library: Brie (mouse) (CRISPRn, knockout, Cas9)
Format: Pool, positive selection
Genes scored: 1700
Analysis: STARS
Hit criterion: Score.1 (STARS Score) > 0.0 AND Score.2 (FDR) < 0.1
Study: Orvedahl A (2019), PMID 31346084

Hits (9):
- Ifngr2 (interferon gamma receptor 2): STARS Score 15.6
- Ifngr1 (interferon gamma receptor 1): STARS Score 15.3
- Jak2 (Janus kinase 2): STARS Score 14.9
- Stat1 (signal transducer and activator of transcription 1): STARS Score 14.6
- Jak1 (Janus kinase 1): STARS Score 13.8
- Tnfrsf1a (tumor necrosis factor receptor superfamily, member 1a): STARS Score 11.8
- Acod1 (aconitate decarboxylase 1): STARS Score 11.7
- Casp8 (caspase 8): STARS Score 10.1
- Fadd (Fas associated via death domain): STARS Score 4.84

Screen: Increased ligand resistance in BV-2, Interferon gamma 10.0 units/mL
This genome wide genetic interaction CRISPR screen involved using Atg5 knockout (Atg5KO) cells with the purpose of identifying genes required for the hypersensitivity of Atg5KO cells to interferon gamma-induced cell death.|The identified genes showed resistance to interferon gamma (STARS analysis at FDR < 10%) and none showed increased sensitivity.|The authors note the following: p-value=0 means <5.97728631202e-06, FDR=0 means <0.0012701733413
Cells: BV-2 (Microglial Cell Line)
Setup: Ligand Exposure, 7 Days, Interferon gamma 10.0 units/mL
Phenotype: cell proliferation
